Anethole trithione_SHP-77
Homo sapiens, Harmonizome dataset Tahoe Therapeutics Tahoe 100M Perturbation Atlas

Anethole trithione perturbation in SHP-77 cell line (Tahoe Therapeutics)

Set type: drug perturbation
Association: gene-drug perturbation associations by differential expression of gene following drug perturbation
Measurement: gene expression by RNA-seq

Increased expression (100):
- PDE10A (phosphodiesterase 10A)
- SNAP25 (synaptosome associated protein 25)
- VGF (VGF nerve growth factor inducible)
- MYH9 (myosin heavy chain 9)
- INHBA (inhibin subunit beta A)
- FNDC3A (fibronectin type III domain containing 3A)
- SMOC1 (SPARC related modular calcium binding 1)
- NR3C1 (nuclear receptor subfamily 3 group C member 1)
- MCL1 (MCL1 apoptosis regulator, BCL2 family member)
- CNKSR3 (CNKSR family member 3)
- ZFHX3 (zinc finger homeobox 3)
- NBEA (neurobeachin)
- RPH3AL (rabphilin 3A like (without C2 domains))
- EXT1 (exostosin glycosyltransferase 1)
- HIVEP2 (HIVEP zinc finger 2)
- AOPEP (aminopeptidase O (putative))
- PAEP (progestagen associated endometrial protein)
- TENT5A (terminal nucleotidyltransferase 5A)
- TOP1 (DNA topoisomerase I)
- ASPH (aspartate beta-hydroxylase)
- PCBP3 (poly(rC) binding protein 3)
- ERRFI1 (ERBB receptor feedback inhibitor 1)
- PELI2 (pellino E3 ubiquitin protein ligase family member 2)
- HUWE1 (HECT, UBA and WWE domain containing E3 ubiquitin protein ligase 1)
- NUMA1 (nuclear mitotic apparatus protein 1)
- DOCK5 (dedicator of cytokinesis 5)
- PTCHD4 (patched domain containing 4)
- GNL3L (G protein nucleolar 3 like)
- NCKAP5 (NCK associated protein 5)
- ANKRD36C (ankyrin repeat domain 36C)
- UBR4 (ubiquitin protein ligase E3 component n-recognin 4)
- ARIH1 (ariadne RBR E3 ubiquitin protein ligase 1)
- NR4A1 (nuclear receptor subfamily 4 group A member 1)
- PALLD (palladin, cytoskeletal associated protein)
- SLC38A2 (solute carrier family 38 member 2)
- SETX (senataxin)
- LCOR (ligand dependent nuclear receptor corepressor)
- MPRIP (myosin phosphatase Rho interacting protein)
- MYCBP2 (MYC binding protein 2)
- PARM1 (prostate androgen-regulated mucin-like protein 1)
- COL22A1 (collagen type XXII alpha 1 chain)
- GDAP1 (ganglioside induced differentiation associated protein 1)
- FUS (FUS DNA/RNA binding protein)
- SIK2 (salt inducible kinase 2)
- EIF4G3 (eukaryotic translation initiation factor 4 gamma 3)
- TRIO (trio Rho guanine nucleotide exchange factor)
- DIP2C (DIP2 acetate--CoA ligase C (putative))
- PSME4 (proteasome activator subunit 4)
- OBSCN (obscurin, cytoskeletal calmodulin and titin-interacting RhoGEF)
- AGO2 (argonaute RISC catalytic component 2)
- HYOU1 (hypoxia up-regulated 1)
- GOLGA3 (golgin A3)
- SPTBN1 (spectrin beta, non-erythrocytic 1)
- DSCAM (DS cell adhesion molecule)
- MAD1L1 (mitotic arrest deficient 1 like 1)
- VCL (vinculin)
- H1-0 (H1.0 linker histone)
- TMEM255B (transmembrane protein 255B)
- STAT3 (signal transducer and activator of transcription 3)
- PRPF3 (pre-mRNA processing factor 3)
- SFMBT2 (Scm like with four mbt domains 2)
- EIF3H (eukaryotic translation initiation factor 3 subunit H)
- PTPRN2 (protein tyrosine phosphatase receptor type N2)
- RABGEF1 (RAB guanine nucleotide exchange factor 1)
- CORO1C (coronin 1C)
- PITPNC1 (phosphatidylinositol transfer protein cytoplasmic 1)
- SMC5 (structural maintenance of chromosomes 5)
- HSPA5 (heat shock protein family A (Hsp70) member 5)
- VPS45 (vacuolar protein sorting 45 homolog)
- EP300 (EP300 lysine acetyltransferase)
- CDK13 (cyclin dependent kinase 13)
- ANKRD17 (ankyrin repeat domain 17)
- TTC19 (tetratricopeptide repeat domain 19)
- SIK3 (SIK family kinase 3)
- SGMS2 (sphingomyelin synthase 2)
- KLC1 (kinesin light chain 1)
- ADARB1 (adenosine deaminase RNA specific B1)
- AP3B2 (adaptor related protein complex 3 subunit beta 2)
- NR6A1 (nuclear receptor subfamily 6 group A member 1)
- MAP7 (microtubule associated protein 7)
- SVIL (supervillin)
- TEX10 (testis expressed 10)
- PPARGC1A (PPARG coactivator 1 alpha)
- NAV2 (neuron navigator 2)
- NUP160 (nucleoporin 160)
- FERMT2 (FERM domain containing kindlin 2)
- CUX1 (cut like homeobox 1)
- TMEM181 (transmembrane protein 181)
- ANKH (ANKH inorganic pyrophosphate transport regulator)
- BLTP2 (bridge-like lipid transfer protein family member 2)
- GOLGB1 (golgin B1)
- GON4L (gon-4 like)
- IVNS1ABP (influenza virus NS1A binding protein)
- TPP2 (tripeptidyl peptidase 2)
- TNFRSF21 (TNF receptor superfamily member 21)
- SLC7A11 (solute carrier family 7 member 11)
- KCNJ6 (potassium inwardly rectifying channel subfamily J member 6)
- NINL (ninein like)
- YWHAE (tyrosine 3-monooxygenase/tryptophan 5-monooxygenase activation protein epsilon)
- CTBP2 (C-terminal binding protein 2)

Decreased expression (100):
- HSP90AA1 (heat shock protein 90 alpha family class A member 1)
- NALF1 (NALCN channel auxiliary factor 1)
- ENO1 (enolase 1)
- PEG10 (paternally expressed 10)
- TENM1 (teneurin transmembrane protein 1)
- PTMA (prothymosin alpha)
- HSP90AB1 (heat shock protein 90 alpha family class B member 1)
- POTEF (POTE ankyrin domain family member F)
- NDRG1 (N-myc downstream regulated 1)
- CALCA (calcitonin related polypeptide alpha)
- IGFBP5 (insulin like growth factor binding protein 5)
- ZNF292 (zinc finger protein 292)
- SINHCAF (SIN3-HDAC complex associated factor)
- TOP2A (DNA topoisomerase II alpha)
- GAPDH (glyceraldehyde-3-phosphate dehydrogenase)
- CENPF (centromere protein F)
- KCNB2 (potassium voltage-gated channel subfamily B member 2)
- SYT1 (synaptotagmin 1)
- PCBP2 (poly(rC) binding protein 2)
- ESRRG (estrogen related receptor gamma)
- RPS3 (ribosomal protein S3)
- RPS21 (ribosomal protein S21)
- TSHZ2 (teashirt zinc finger homeobox 2)
- RTN4 (reticulon 4)
- RPS27A (ribosomal protein S27a)
- HSPD1 (heat shock protein family D (Hsp60) member 1)
- RPS8 (ribosomal protein S8)
- KCND2 (potassium voltage-gated channel subfamily D member 2)
- CHD7 (chromodomain helicase DNA binding protein 7)
- REV3L (REV3 like, DNA directed polymerase zeta catalytic subunit)
- PFN1 (profilin 1)
- PCCA (propionyl-CoA carboxylase subunit alpha)
- IGFBP2 (insulin like growth factor binding protein 2)
- NCAM1 (neural cell adhesion molecule 1)
- CAMK1D (calcium/calmodulin dependent protein kinase ID)
- RPS6 (ribosomal protein S6)
- FTL (ferritin light chain)
- PKM (pyruvate kinase M1/2)
- GBE1 (1,4-alpha-glucan branching enzyme 1)
- ROBO1 (roundabout guidance receptor 1)
- CACNA1A (calcium voltage-gated channel subunit alpha1 A)
- RIT2 (Ras like without CAAX 2)
- MBNL2 (muscleblind like splicing regulator 2)
- SLC35F4 (solute carrier family 35 member F4)
- RPS12 (ribosomal protein S12)
- PDIA6 (protein disulfide isomerase family A member 6)
- P4HB (prolyl 4-hydroxylase subunit beta)
- SEPTIN7 (septin 7)
- RBPJ (recombination signal binding protein for immunoglobulin kappa J region)
- PEX5L (peroxisomal biogenesis factor 5 like)
- RPL23 (ribosomal protein L23)
- RPL26 (ribosomal protein L26)
- RPS25 (ribosomal protein S25)
- ISG15 (ISG15 ubiquitin like modifier)
- NKAIN2 (sodium/potassium transporting ATPase interacting 2)
- NIPSNAP2 (nipsnap homolog 2)
- CNTNAP2 (contactin associated protein 2)
- RPLP1 (ribosomal protein lateral stalk subunit P1)
- PCDH9 (protocadherin 9)
- GRIK1 (glutamate ionotropic receptor kainate type subunit 1)
- XPO1 (exportin 1)
- SNTG1 (syntrophin gamma 1)
- RPL37A (ribosomal protein L37a)
- RPL7 (ribosomal protein L7)
- CCDC88A (coiled-coil and HOOK domain protein 88A)
- ATP1A4 (ATPase Na+/K+ transporting subunit alpha 4)
- NUCKS1 (nuclear casein kinase and cyclin dependent kinase substrate 1)
- HMGB3 (high mobility group box 3)
- RPS17 (ribosomal protein S17)
- RPL37 (ribosomal protein L37)
- GPC5 (glypican 5)
- PDIA3 (protein disulfide isomerase family A member 3)
- UBC (ubiquitin C)
- NUP58 (nucleoporin 58)
- UQCRB (ubiquinol-cytochrome c reductase binding protein)
- NT5C3A (5'-nucleotidase, cytosolic IIIA)
- S100A9 (S100 calcium binding protein A9)
- FKBP9 (FKBP prolyl isomerase 9)
- PLOD2 (procollagen-lysine,2-oxoglutarate 5-dioxygenase 2)
- SSR2 (signal sequence receptor subunit 2)
- EEF1G (eukaryotic translation elongation factor 1 gamma)
- SPDYA (speedy/RINGO cell cycle regulator family member A)
- PGAP1 (post-GPI attachment to proteins inositol deacylase 1)
- TXNIP (thioredoxin interacting protein)
- GPHN (gephyrin)
- RPL5 (ribosomal protein L5)
- GNAS (GNAS complex locus)
- RPL30 (ribosomal protein L30)
- NFIA (nuclear factor I A)
- EEF2 (eukaryotic translation elongation factor 2)
- MT2A (metallothionein 2A)
- RPLP0 (ribosomal protein lateral stalk subunit P0)
- DNAJC5 (DnaJ heat shock protein family (Hsp40) member C5)
- PDE4B (phosphodiesterase 4B)
- ATP5F1E (ATP synthase F1 subunit epsilon)
- ATAD2 (ATPase family AAA domain containing 2)
- LDHA (lactate dehydrogenase A)
- PDS5B (PDS5 cohesin associated factor B)
- DTNA (dystrobrevin alpha)
- PLEKHA1 (pleckstrin homology domain containing A1)
